Organism: Mus musculus
Source: Enrichr library HDSigDB Mouse 2021
Set type: gene signatures collected for Huntington's disease research
Resource: https://www.hdinhd.org/

Genes (209):
Acsl6, Slc25a27, Zmynd8, Atp1b1, Hnrnpk, Lrrc59, Tubal3, Pgk2, Tlr8, Kif1b, Cnot1, Dab2ip, Ubb, Arglu1, Ddx39a, Hspa8, Dip2a, Arhgap21, Vim, Phf3, Erc2, Sorbs1, Dip2c, Ldhb, Ptpn11,
Acta1, Map6, Smarcc2, Sod1, Pabpc1, Glud1, Atp1a3, Acat1, Slc12a2, Dlg3, Ccdc88a, Flot1, Eno3, Mdh2, Sptb, Pgk1, Thy1, Ckb, Gnai2, Gnao1, Pabpc5, Rpl5, Coro2b, Sfpq, Alb,
Raly, Pygm, Aldoa, Pfn2, Rps14, Eno1b, Cct4, Pabpc1l, Hnrnpl, Mta2, Anxa2, Itsn2, Atp1a2, Ywhah, Ubc, Col6a2, Rsrc2, Gprin3, Hsp90aa1, Gnb3, Gapdhs, Dek, Tln2, Ncor2, Ildr2,
Actg1, Ahdc1, Phldb1, Dmxl1, Actb, Kif17, Cfl1, Tuba1c, Ctnna2, Opa1, Add3, Atp1a1, Rps27a, Clip2, Dock9, Hspa9, Otud7a, Atp6v0a1, Gnat2, Rps18, Gpatch8, Npm1, Wdr7, Actg2, Aldob,
Smarca2, Sccpdh, Glul, Atp2b2, Dnajc2, Pbrm1, Eef1a1, Adcy9, Actc1, Acta2, Tpi1, Cacng8, Eif5a2, Got2, Speg, Slc25a3, Synpo, Aco2, Brsk1, Ddx21, Fam120a, Srgap2, Gdap1, Syn2, Hip1r,
Gls, Srp72, Cep170, Atp4a, Abcb8, Gpd1, Kif1c, Ddx39b, Btbd8, Chd2, Nono, Rtn1, Eif4g1, Ldha, Eef1g, Uba52, Atrx, Hnrnpa2b1, Tuba1b, Ywhaz, Camsap3, Pdap1, Msn, Fnbp1, Rbm15,
Gfap, Cherp, Plin5, Ppia, Tra2a, Gnas, Rpl23a, Rps3, Rps5, Prpf3, Idh3b, Ldhc, Kif1a, Raph1, Eif4g3, Abr, Des, Fyn, Gapdhrt2, Cit, Begain, Lck, Rpl17, Rbm28, Apbb1ip,
Pfkm, Macroh2a1, Tubb3, Kcmf1, Mpp2, Syp, Hnrnpa3, Atxn2l, Eif5a, Cdc42bpa, Macf1, Rtcb, Kif3a, Akap9, Mtor, Rac1, Csl, Hectd4, Rpl26, Ckm, Eif2s1, Gnb1, Pacsin1, Atp6v1b2, Cltc,
Lonp1, Hspd1, Tubb4a, Eef2, Gnb2, Cenpv, Numa1, Sdha, Eef1a2

Gene list: Insoluble Proteins Enriched In Cortex Of 12 Wk R6/2 Mice Vs WT PMID29166617
Study: PMID:29166617
